SAR-245409
Homo sapiens, Enrichr library LINCS L1000 Chem Pert Consensus Sigs

Set type: genes differentially expressed after treatment with a drug or compound
Resource: https://maayanlab.cloud/sigcom-lincs/#/Download

Up-regulated or higher (248):
PCTP, ALB, LEF1, EBP, BCHE, MAP4K4, NID2, SLC39A14, PNN, CCNB1, PLS3, P2RX5, TGM2, ABCC5, USP6NL, PRPF4, ABCC4, PGAM1, PSD3, GALNT2, CALCA, VCP, RRAS2, CLDN1, RBM14,
RNF128, KMO, ELMO1, PIEZO2, LIPG, GNAS, SFXN1, APOC3, TSPAN12, ARL6IP1, SPRR3, HNRNPD, SNAP25, TGFA, PFKP, EDNRB, SPOCK2, ERG, DMD, AGT, FOXE1, NUP85, SLC2A2, PAH, CTPS1,
HNRNPA2B1, KANK1, GNG12, TNC, IL1RAP, ZWINT, SORD, MTF2, PRKCA, ST6GAL1, PDE10A, SMC1A, FABP1, LRP8, SPOCK1, HGF, LASP1, MCM2, TGFBI, CXADR, KRT13, NETO2, KIF18B, CCNE2, CCL19,
TEK, CXCL9, MAP2K1, KCNJ16, CD9, HSPA8, IFRD2, ITIH2, VSNL1, ROBO1, ADCY1, KIF20A, ID1, XPO7, PI3, CASP7, NR2F1, ITGA3, NTRK2, GOT2, RPN2, APOA2, SPRR2B, GRWD1, NELL2,
PTPRD, BICD2, DYNC1H1, HERPUD1, ACO1, PLK2, DIO1, S100A2, KYNU, EGLN1, CDH1, IKZF1, CCNF, GBE1, CDH6, PFKL, TMPO, NUSAP1, ST3GAL6, AQP3, IGFBP1, TSPAN7, CDC25A, SERPINE2, KRT6A,
IKBKE, LRP4, APOB, HEY1, CNN3, SIRT3, GRIA2, FN1, ACOX1, TNS3, ARHGAP29, PTPRG, LAMB1, VEGFA, MSMO1, PSMD11, TM4SF1, SMC2, FANCL, PCCB, HMGCS1, GSTA1, AGTR1, GNAI1, CCDC86,
SCN3A, ALDH8A1, SLCO4A1, CDC7, TUBB6, CDH19, CDK6, FAM13A, HS2ST1, MCAM, NDRG1, SLC27A2, GLDC, SERPINA1, TYMS, TF, PTBP3, CENPE, KDM5C, HSPA5, EHD3, HNRNPR, SLC1A1, ADM, ENO1,
FGB, THSD7A, P4HA1, TFRC, SFPQ, AHSG, RUFY3, DNAJA1, MAL, LAMA4, RASIP1, ZNF586, C9, ATP1B3, GPI, TDO2, COL6A3, DCT, OLFM1, FOXD1, PCLAF, RELN, TMEM100, PLOD2, VTN,
EPHA3, SERPINB4, RXYLT1, CCT3, SLC29A1, SHCBP1, HSP90AA1, ENPEP, SUSD5, AKAP7, HNRNPU, AFP, SPRR1B, CADM1, PLSCR4, ATP8A1, SLC2A1, ODC1, BACE2, DOCK10, CDH2, IGFBP5, DLC1, PCDH9, IL33R,
PKM, HNRNPM, LECT2, CD320, ASPM, GRK5, IGSF1, TYRP1, FGG, PDE3B, SLC1A4, FGA, CA12, KCNK3, BHMT, SELENOT, PDE8B, AFF1, TG, PBX3, RHOB, ENO2, VOPP1

Down-regulated or lower (247):
ECM2 CETN2 WFDC2 AK1 AZGP1 CD36 LCN2 KLF5 SCGB1D2 RIPK2 AAMDC PALLD GABARAPL2 EMX2 ADIPOQ CRABP2 NME7 S100A8 MFAP5 TCTN1 RNASE1 LAMA2 LARP6 WIPI1 BAD
RAMP1 GABRP BUD31 NYNRIN CA2 CNN1 TPPP3 TNFAIP2 FAIM GYPC SFRP1 IER5 S100P AKR7A2 IGBP1 PKP2 HNMT SPON2 SCGB2A1 RNASET2 KRT23 FOXJ1 STUB1 LCMT1 FAM50A
ANXA4 GCNT3 CCNB1IP1 EREG PLBD1 TBC1D8 ELANE ACTG2 EXPH5 TKT SSPN CSTA CTSG MMP7 G0S2 GAS1 CFD ITGAM APOD FTH1 TSPO FAM8A1 CEBPB ANXA3 IFI6
TRIB3 LY96 CHAC1 MGST3 EHF ADH5 GMPR ASRGL1 GSTT1 IQCK HEBP2 LRRC49 EIF4EBP1 ALDH3B1 PPP1R7 DYNC2H1 SF3B5 S100A9 NFATC3 RND3 NUPR1 BIN1 PRSS8 STAP2 CCN5
SCPEP1 ZNHIT1 PPP1R13B TNFRSF14 DDIT3 NDUFB7 MXRA7 PDGFRL CTSH INAVA BLVRB CASP10 AMDHD2 POLR1D CEBPG DEFB1 ACTA2 CLDN3 CRYAB ZC3H12A MYL12A RASGRP1 RAP1GAP2 RPL36 KIAA0930
IFT27 CDS1 CCNG1 CALCOCO2 EFHC1 TRIM2 NME5 FIS1 ARL3 MUC4 PLAAT4 GRN PER2 KAZN FBLN1 EIF3G IL1R1 ATF3 GRAMD2B PLEKHF1 SOD2 RBM3 DNAAF1 GPNMB ST6GALNAC2
ATP6V1E1 CBY1 CITED2 CDH11 ZNF277 SLPI COX7A1 FBLN5 CD300A MUC5B IFITM1 LTF AKAP8L IRS1 TLR4 ETHE1 MDK IFT57 RPS4Y1 NCF2 RTN3 LIMK2 GSTK1 NDP PYCARD
WASL CXCL14 SERPINB1 WDR19 PDZK1IP1 PFDN5 EIF1AY PROM1 MUC16 PLAAT3 SFRP4 DCN SSR4 ASNS ADAM28 SPA17 PGLS EFHC2 MLF1 POLR2I SELENBP1 FABP4 TJP3 RTN2 RAB40B
TRAF3IP2 ENC1 DRC9 SLC67A1 MAP1LC3B CYB5R1 AREG CRISP3 HBB BBOF1 CUTA CHI3L1 WLS MYC ATP5IF1 PADI2 PIN1 CASP1 ZDHHC11 OLFM4 DNALI1 CAP2 SULT1C2 BHLHE41 TPM2
IFNGR1 LST1 TMC5 ELF5 MNDA SNRPD2 AGR2 MBP OPTN TST PRKAR2B ARMCX2 TMEM231 CAST CEBPD RGS10 CEP57 PRDX2 FHL1 TYROBP OSR2 TNIP1
